EMB
Homo sapiens, Harmonizome dataset CM4AI KOLF21J CRISPRi Gene Perturbation Atlas

embigin. This gene encodes a transmembrane glycoprotein that is a member of the immunoglobulin superfamily. The encoded protein may be involved in cell growth and development by mediating interactions between the cell and extracellular matrix. A pseudogene of this gene is found on chromosome 1. [provided by RefSeq, Jan 2009] (NCBI Entrez Gene Database, 133418)

Set type: gene perturbation
Association: gene-gene perturbation associations by differential expression of gene A following perturbation of gene B
Measurement: gene expression by RNA-seq

Increased expression (235):
RNASEL, ERICH6B, FETUB, SCN10A, OR7D2, SLITRK1, C10orf67, PSCA, TAS1R1, FAM131C, FSCN2, HTR1E, CXCR2, SCNN1B, DCST1, MPZL2, ESR1, CTXND1, SLC17A1, ZMYND10, PCDHB11, RSPH4A, ADTRP, MSC, SIGLEC7,
MYO7B, CLEC12A, PEAR1, NR1H4, WDR87, C6orf58, SLC26A9, TM4SF1, TNFSF15, TMEM191B, LY6G6F, SSTR3, ACY3, CHRNB4, GAD2, NWD2, FGF6, PODN, DHRS9, OR5A1, GYS2, KLLN, CPLX4, SHCBP1L, TRIM77,
ARSF, ACVRL1, OC90, PNOC, NAA11, VSX1, OR5A2, SLFN11, SPMAP1, ACSL6, CYLC2, MYEOV, DOK2, VSIG8, GATA1, LRRN4CL, FOXK1, TMPRSS3, CEACAM8, OR2T8, LOC124906010, OOSP4A, SEPTIN12, CBY2, WDR97,
GUCY1A1, CD300LF, PNLIPRP1, TAS1R2, TIMD4, SAMD15, TNFRSF17, PCDHB13, CXCL11, PTPRC, LIPF, IL36G, HBA2, CFHR5, DAO, AGT, LOC124901449, ABHD15, IL1R1, ATP2B3, GSC, ZAN, PGC, GOLGA7B, OR8D4,
HLF, C17orf107, MKRN3, CAMK2B, KCNF1, SPATA4, MEFV, CLEC4G, ISLR, KIAA1210, EMX2, CRYBB2, VAX2, CCL24, RSAD2, EDN3, ZNF541, CERKL, KLHL1, GRK1, CWH43, HK3, C8G, ORM1, IGIP,
OSR1, KCNA1, GAS2L2, C22orf31, RIIAD1, SIDT1, CSF1R, SH2D1A, ITGA11, OCM, C7orf33, DMRT1, PRSS37, LHX2, TSPAN16, PSG6, SLC36A3, ERMN, LAD1, ZFP64, THEM5, FUT6, CD80, ECM1, DBX2,
LPAR5, TRPM5, FAM25C, PSORS1C1, RNF224, CHRM4, AMER2, SLCO1C1, HSF4, HEPACAM, PGM5, MAGEB17, TGM3, NLRP9, GPD1, POMC, CTSC, LAMTOR2, TANC2, SOX2, ANKS6, CDC42SE1, FAM32A, NCMAP, CAPZB,
IGFBP2, MXI1, EHMT2, MATN3, ZDHHC1, GUK1, RABEP1, HNRNPK, HPGD, CEBPA, TMEM150B, GPRC6A, SHISA3, QPCT, ANKRD13C, LGR5, MAP2K5, UPK1B, IL17D, IL27RA, CPLX2, TNIP2, SERAC1, GPSM1, MCM3,
ACRV1, POLH, SCRT1, DTNBP1, RHOQ, TBC1D32, ADHFE1, ENOX1, RBM18, RAB11FIP2, TRAF5, RNF217, TPI1, GDE1, PRXL2C, NLGN3, PVALB, DSTN, COX7A2L, GPBP1L1, GTF2F2, SNRPD1, CBS, ZBTB46, L3MBTL1,
OCA2, MVB12A, PSRC1, IFT56, RFX8, CATSPER4, ATF1, ZNF764, CKB, NBDY

Decreased expression (103):
GTF2A1L LDHD SYTL5 MATN4 ARSK PDE4C ABTB2 NAT2 GPR162 INHBC CFAP74 RTBDN CELF3 S100A1 C8orf74 KIF12 MUC20 ADAMTSL5 ART4 OAS3 MTNR1B CPHXL DIO3 TMPPE LYPD5
CD27 TF TRPV6 ZNF804A CRYBB3 BMP5 FBXO40 GCNT7 EMB SS18 HSF5 WDPCP FAM13B LPAR4 QPCTL ZNF483 CAPN5 AMIGO2 CPSF7 FSTL1 IFT38 SUCLG2 MID1 PRKCG NBEAL1
HECTD3 RSPH6A CBFA2T3 NEB NPIPB2 CCKBR RELA TTC23L RAI14 TMEM164 FCHO1 MST1R RFPL2 DNAAF8 ZNF772 CRBN CKMT1A TGFB3 TNFSF13 HSPA1L GJD3 CSTPP1 TBC1D10A TENT2 CMTM8
CHM LRRC63 DLGAP2 SLC51B GCAT MACF1 NOL6 MMP28 PRPF38A SNX1 STK40 YBX3 NIPBL GPATCH1 MSL1 KIF24 IQSEC3 F10 GYPE PMS2 HELZ NELFA SEMA4F SARNP MPRIP
MYO3A MEST CCDC60
